Silenced gene: ZNF775
Species: Homo sapiens
Database: CM4AI KOLF21J CRISPRi Gene Perturbation Atlas, Harmonizome

Up-regulated genes (228):
ABTB1, ACKR2, ACKR3, ACTL10, ACTL8, ADGRA3, AFM, AHSG, AK8, AKNAD1, ALG10B, ALG3, ANKMY1, ANKS3, ANXA13, ANXA2, AQP1, ARR3, ASB17, ASRGL1, ATOH8, ATP5PF, BLVRB, BTBD16, C17orf75,
CABLES2, CCDC154, CCNT1, CD226, CD68, CD80, CDCP2, CDHR5, CDO1, CERS3, CFAP184, CHRAC1, CHRNA6, CHTF8, CIMIP2C, CLCN1, CLDN34, CLRN1, CNTNAP4, CRISP2, CSF2RB, CWH43, CYCS, DBX2, DENND5A,
DNAJB4, DNAJC6, DOP1A, DPEP3, DYTN, EEIG1, EMX2, EPX, ERN2, EXOC1L, FAM168A, FAM186B, FAM187B, FAM3D, FCN3, FCRLB, GALK2, GALNT5, GATA3, GATA5, GBP6, GDF7, GJB6, GP1BB, GRAPL,
GSAP, GUCY2F, GYS2, HCRTR1, HMGXB4, HNF1B, HSD17B1, HTR1B, HTR3B, ICAM2, IL10RA, IL1R2, IL2RA, IRF5, ITGAM, IYD, KCNA2, KDELR1, KIF12, KIF18B, KLHL8, KY, LCNL1, LGALS12, LITAF,
LITAFD, LOXHD1, LRIT2, LRRC4C, LRTM3, LY6G5C, LY6G6D, LY96, MAD2L1BP, MAP3K7CL, MATN1, MBTPS1, MCCD1, MIP, MISP3, MPL, MR1, MROH1, MRPL32, MRPS31, MRPS7, MSX1, MSX2, MUC20, MYH13,
NAPSA, NEURL1, NFX1, NHLRC4, NKD2, NKX6-3, NOL6, NPFF, NPIPB8, NT5C1B, NUTM2A, NUTM2E, OPRK1, OPRM1, OR6B1, OSBPL5, OTUD6A, P2RX7, PATE4, PCDHB13, PCDHGA4, PCDHGA7, PDE3A, PDE6C, PFDN4,
PHOSPHO1, PIK3IP1, PKDREJ, PKP1, PPP2CB, PRDM9, PSCA, PTGIR, PTTG2, QSER1, QTRT2, R3HDML, RANGAP1, RAPH1, RFX6, RGS8, RHAG, RHOXF2, RNASE9, RNF122, RNF225, RSAD2, S100A1, SASH3, SCNN1G,
SEC14L1, SERINC5, SHOX, SIGLEC11, SIGLEC5, SLC22A9, SLC5A1, SLC6A18, SLC6A7, SLC7A13, SLC7A4, SMCO1, SMCO3, SMPD1, SPATA31H1, SPN, SRPK3, STKLD1, STYXL2, SUGCT, SYT15, SYT16, TBC1D10C, TDRD9, TEX14,
TFAP2A, THBD, TLE7, TM9SF3, TMEM132E, TMEM156, TMEM164, TMEM238L, TMPRSS7, TMX2, TNFSF9, TNIP3, TRIM67, TSHZ1, TSPAN1, UHRF2, UNC45B, UNC5C, USP49, VANGL1, VCX3A, WDFY1, WNT3A, ZDHHC9, ZNF595,
ZNF674, ZNF835, ZP2
